Organism: Homo sapiens
Source: Enrichr library MCF7 Perturbations from GEO
Set type: genes differentially expressed in MCF7 cells after a perturbation
Resource: http://www.ncbi.nlm.nih.gov/geo/

Up-regulated or higher (271):
AARS1, ABCA12, AGA, ALDH3B2, ANKHD1, ANKRD11, ANXA3, AOPEP, APOLD1, ASNS, ASS1, ATF3, ATF4, ATP2C2, BCL6, BDKRB2, BIRC3, BTG1, C8orf33, CALCOCO2, CAP2, CARS1, CBS, CBX4, CCL20,
CCN5, CCNB1IP1, CCNG2, CCNT1, CCT6B, CD44, CD55, CDKN1B, CEBPB, CEBPG, CFB, CHAC1, CHST11, CLGN, CLIC4, CLK1, COLGALT2, COQ2, CYP26B1, CYP4B1, DCAF16, DCLK1, DDIT3, DDIT4, DDX60,
DEPTOR, DET1, DHRS2, DHRS3, DNASE2, DSCAM, DXO, EFHD1, EFNA1, EIF1, EIF2S3, EIF4EBP1, ELAPOR1, EPRS1, ERP29, ETS2, F7, FILIP1L, FLRT3, FUT1, GADD45A, GARS1, GATA6, GOSR1, GOT1,
GPR37L1, GRB10, H2AC11, H2AC6, H2AC7, H2BC10, H2BC11, H2BC12, H2BC12L, H2BC17, H2BC21, H2BC4, H2BC5, H2BC6, H2BC7, H2BC8, H2BC9, H3C10, H3C2, H4C15, H4C5, H4C8, HERPUD1, HPGD, HSPA13,
IARS1, ICAM1, IFI27, IFI35, IFI44L, IFI6, IFIH1, IFIT1, IFIT3, IFIT5, IFITM1, IFRD1, IMPACT, ING3, INHBE, INTS12, IRF1, IRF7, IRF9, ISG15, ISG20, ITGA2, KCNE4, KCTD15, KDM4A,
KLF10, KLF4, KLF5, KMO, LAMP3, LARS1, LCN2, LMO4, LRIG1, LRRC37A2, LTB4R, MAFB, MARS1, MED8, MEX3C, MID1IP1, MRPS10, MTHFD2, MYBL1, MYCL, MYRIP, N4BP2L2, N4BP3, NARS1, NAV2,
NDC80, NDE1, NEK2, NFE2L1, NFKBIA, NPIPA1, NR3C1, NREP, NUPR1, OAS1, OAS2, OAS3, OASL, OGT, PARP12, PCK2, PDCD4, PGR, PHGDH, PHLDA1, PIBF1, PKD1P1, PLAC1, PLSCR1, PPCDC,
PPM1E, PPP1R15A, PRLR, PRNP, PRPF3, PSMB9, PSPH, PYCR1, PYROXD1, QTRT2, R3HDM2, RAB5A, RASGRP1, RASIP1, RCN1, RDH16, RELB, RIGI, RIOK2, RIOX2, RND3, RNF146, RNF41, RPS6KA2, RSL24D1,
S100A14, S100A7, S100A8, S100A9, S100P, SAMD9, SARS1, SAT1, SDR39U1, SFPQ, SGPL1, SGPP1, SH3BP5, SHMT2, SIAH1, SINHCAF, SLC1A4, SLC1A5, SLC26A2, SLC35E2A, SLC3A2, SLC43A1, SLC7A1, SLC7A11, SLC7A5,
SLPI, SMIM7, SMPDL3A, SNAPC1, SNHG17, SNHG32, SP110, SPOCK1, STAT1, STC2, SULF1, TAGLN, TAP1, TARS1, THAP9-AS1, TIMM44, TIMM9, TIMP3, TMEM209, TMEM230, TMEM267, TMEM268, TNF, TNFAIP3, TPTE,
TRIB3, TSC22D3, TSTD2, TTLL1, TXNIP, UBD, UBE2L6, UFM1, ULBP1, ULK1, UPF3B, USP18, VEGFA, VLDLR, VPS37C, WARS1, WIPF1, XPOT, YARS1, ZCCHC8, ZFAND1

Down-regulated or lower (329):
ABHD3 ACAT2 ACD ACKR3 ACOT7 ACOT9 ACSF2 ACYP1 ADD3 ADORA2B AK4 AKAP12 AKR7A2 ALAS1 ALDOC AMDHD2 AOX1 ARNT2 ASF1B ASTE1 ATAD2 AURKB B3GNT1 BACE2 BCKDK
BEX3 BEX4 BGLAP BID BLM BMP4 BNIP3 BRCA1 BRINP3 C11ORF48 C1orf115 C1orf216 C21orf91 C2CD2 CALR CAMK1 CAMTA1 CASP7 CASP8AP2 CCNE1 CCNE2 CCNJL CDC6 CDK8 CDR2L
CDT1 CEBPA CENPI CENPQ CENPT CHORDC1 CHRNA5 CKB CLPB COCH CPD CPT2 CRYBG1 CSRP2 CSTA CTNNAL1 CTNNBL1 CTPS1 CYC1 DEGS1 DGAT1 DHCR24 DHCR7 DIPK1A DKK1
DLEU2 DNAJA1 DNAJC22 DNMT3B DONSON DROSHA DUSP2 ECI2 EDC3 EGLN3 EIF5 ELOVL6 EMSY ENO2 ERCC6L EXOSC4 FA2H FABP5 FADS1 FAH FAM114A1 FANCA FANCL FASTKD5 FEN1
FGD1 FIRRM FKBP14 FKBP1B FN3KRP GALK1 GALNS GAMT GEMIN4 GINS1 GINS2 GJA1 GLA GLS2 GNAI2 GNG13 GNG4 GPER1 GPS2 GSTO1 HAUS7 HDHD3 HELLS HHEX HPS6
HS3ST3A1 HSD17B6 HSPA14 HSPA1B HSPA2 HSPE1 HSPH1 HTRA1 IDE IDH3B IDI1 IL17RB IMP4 INSIG1 INTS13 ISYNA1 JAG2 KCNS3 KDELR3 KIFBP KNTC1 KPTN LDHB LGMN LHX2
LIN7A LOXL1 LPCAT1 LRP5 LRP8 LRPAP1 LXN MAP4K2 MATN2 MBD5 MCM10 MCM2 MCM3 MCM4 MCM5 MCM6 MED28 MFAP2 MICA MICB MMD MRPL12 MRPL13 MRPL17 MRPS2
MRPS22 MRPS28 MSH2 MSMB MSMO1 MSX1 MXRA7 MYBL2 NCAPD3 NCS1 NDRG1 NDRG4 NECTIN3 NELL2 NES NPM3 NPY1R NT5C2 NT5DC2 NUFIP1 NUP43 NUP93 NXN OAT OGFRL1
OIP5 OLFML2A OPN3 ORC1 PAPSS2 PAQR3 PCDH7 PCNA PCOLCE PDE9A PDK3 PDZRN3 PFKFB3 PGAM1 PHTF1 PHYH PIR PLCG2 PLCXD1 PLEKHO1 PLOD1 PMP22 PNP POGLUT2 POLA2
POLE2 POLQ POLR2I PRCP PREP PRKD2 PRMT7 PRPS2 PRRG1 PSCA PSMA3 PSMC4 PSMD2 PTDSS1 PWP2 PYGL QPRT RAC3 RAD54L RBL1 RBM14 RBM38 RDH14 RECQL4 RFC2
RFC3 RGS19 RIBC2 RNASEH2A RPL39L RPP25 RPP40 RPS6KA1 RPUSD2 RTCB SALL2 SCD SCO2 SDF2L1 SEC23B SEPTIN8 SERPINB1 SERPINH1 SFN SIPA1 SKP2 SLBP SLC12A8 SLC29A1 SLC35C1
SLC38A6 SLC61A1 SLCO4A1 SMNDC1 SNRNP25 SOD1 SPAG4 SPCS1 SPHK1 SPOUT1 SRPK1 SRPX SRSF2 STXBP1 TACC3 TACO1 TASOR TBCCD1 TBL3 TCIRG1 TEX30 TIPIN TK1 TLCD3A TMEM121
TMSB15A TNFSF9 TNNT1 TPST1 TPST2 TREX2 TRIM52 TRIP13 TSPAN6 TUBA4A TUBB3 TUBB4B TUBB6 TYMS UNG WDR76 XAB2 YWHAH ZGPAT ZNF133 ZNF165 ZNF222 ZNF232 ZNF267 ZNF473
ZNF557 ZNF580 ZNF672 ZWILCH

Set: histidine GSE62673 mcf7:160
Study: GSE62673
